Set: CPC014 VCAP 24H-e3380-10.0
Species: Homo sapiens
Database: Enrichr library LINCS L1000 Chem Pert
Set type: genes differentially expressed after treatment with a drug or compound
Resource: https://clue.io/

Up-regulated or higher (101):
- HTR3A (5-hydroxytryptamine receptor 3A)
- DBH (dopamine beta-hydroxylase)
- DPYSL4 (dihydropyrimidinase like 4)
- ITGBL1 (integrin subunit beta like 1)
- KIF17 (kinesin family member 17)
- IL27RA (interleukin 27 receptor subunit alpha)
- ARHGAP33 (Rho GTPase activating protein 33)
- PRCP (prolylcarboxypeptidase)
- GPER1 (G protein-coupled estrogen receptor 1)
- REX1BD (required for excision 1-B domain containing)
- NPY (neuropeptide Y)
- ASIC2 (acid sensing ion channel subunit 2)
- CAPRIN1 (cell cycle associated protein 1)
- OAT (ornithine aminotransferase)
- CLOCK (clock circadian regulator)
- CCDC144A (coiled-coil domain containing 144A)
- MNAT1 (MNAT1 component of CDK activating kinase)
- HBB (hemoglobin subunit beta)
- DYNC1LI1 (dynein cytoplasmic 1 light intermediate chain 1)
- ADCYAP1 (adenylate cyclase activating polypeptide 1)
- NPM1 (nucleophosmin 1)
- CA4 (carbonic anhydrase 4)
- CDKN2D (cyclin dependent kinase inhibitor 2D)
- EIF5A (eukaryotic translation initiation factor 5A)
- CFH (complement factor H)
- PLS1 (plastin 1)
- B9D2 (B9 domain containing 2)
- NPR2 (natriuretic peptide receptor 2)
- KCNMA1 (potassium calcium-activated channel subfamily M alpha 1)
- IQGAP1 (IQ motif containing GTPase activating protein 1)
- ATP2B1 (ATPase plasma membrane Ca2+ transporting 1)
- ADA (adenosine deaminase)
- CCR1 (C-C motif chemokine receptor 1)
- ARHGEF10 (Rho guanine nucleotide exchange factor 10)
- GOLGA2 (golgin A2)
- GM2A (ganglioside GM2 activator)
- ITGB5 (integrin subunit beta 5)
- CACNB2 (calcium voltage-gated channel auxiliary subunit beta 2)
- DPM2 (dolichyl-phosphate mannosyltransferase subunit 2, regulatory)
- CACNA1I (calcium voltage-gated channel subunit alpha1 I)
- PDK3 (pyruvate dehydrogenase kinase 3)
- TNFRSF11B (TNF receptor superfamily member 11b)
- ZNF329 (zinc finger protein 329)
- AKT1 (AKT serine/threonine kinase 1)
- SPTAN1 (spectrin alpha, non-erythrocytic 1)
- ELAVL1 (ELAV like RNA binding protein 1)
- CALU (calumenin)
- CAPN10 (calpain 10)
- AKR1A1 (aldo-keto reductase family 1 member A1)
- CCDC59 (coiled-coil domain containing 59)
- CCDC22 (CCC complex scaffolding subunit CCDC22)
- DYRK1B (dual specificity tyrosine phosphorylation regulated kinase 1B)
- ADCY2 (adenylate cyclase 2)
- KRT84 (keratin 84)
- POLD4 (DNA polymerase delta 4, accessory subunit)
- PTK2B (protein tyrosine kinase 2 beta)
- EIF4E (eukaryotic translation initiation factor 4E)
- ACTB (actin beta)
- ADAMTS7 (ADAM metallopeptidase with thrombospondin type 1 motif 7)
- HTR5A (5-hydroxytryptamine receptor 5A)
- AKIRIN2-AS1
- TMEM97 (transmembrane protein 97)
- BHLHE40 (basic helix-loop-helix family member e40)
- HDAC6 (histone deacetylase 6)
- KLHDC8A (kelch domain containing 8A)
- AASS (aminoadipate-semialdehyde synthase)
- GNAT1 (G protein subunit alpha transducin 1)
- APEH (acylaminoacyl-peptide hydrolase)
- ARHGEF3 (Rho guanine nucleotide exchange factor 3)
- FMO2 (flavin containing dimethylaniline monoxygenase 2)
- ORC1 (origin recognition complex subunit 1)
- LSM14A (LSM14A mRNA processing body assembly factor)
- GGCX (gamma-glutamyl carboxylase)
- SPAG1 (sperm associated antigen 1)
- DDX4 (DEAD-box helicase 4)
- PTPN22 (protein tyrosine phosphatase non-receptor type 22)
- ARHGAP32 (Rho GTPase activating protein 32)
- ADAMTS8 (ADAM metallopeptidase with thrombospondin type 1 motif 8)
- LMO4 (LIM domain only 4)
- HNRNPA3 (heterogeneous nuclear ribonucleoprotein A3)
- BLCAP (BLCAP apoptosis inducing factor)
- GYG2 (glycogenin 2)
- TM4SF1 (transmembrane 4 L six family member 1)
- C11orf71 (chromosome 11 open reading frame 71)
- IL15 (interleukin 15)
- NOX4 (NADPH oxidase 4)
- PGM5 (phosphoglucomutase 5)
- GDF10 (growth differentiation factor 10)
- SRCAP (Snf2 related CREBBP activator protein)
- KAZN (kazrin, periplakin interacting protein)
- ATRAID (all-trans retinoic acid induced differentiation factor)
- CLEC7A (C-type lectin domain containing 7A)
- PRDX1 (peroxiredoxin 1)
- PDE4DIP (phosphodiesterase 4D interacting protein)
- ITCH (itchy E3 ubiquitin protein ligase)
- NPM3 (nucleophosmin/nucleoplasmin 3)
- EDEM3 (ER degradation enhancing alpha-mannosidase like protein 3)
- MAPKBP1 (mitogen-activated protein kinase binding protein 1)
- RENBP (renin binding protein)
- ATP5MJ (ATP synthase membrane subunit j)
- CEP97 (centrosomal protein 97)

Down-regulated or lower (126):
AASDHPPT, ABHD6, ACSL5, ADAM5, ADCY9, ADGRE3, ALDH18A1, ANKRD26, ANKRD36BP2, ANXA11, APOC4, APOD, APOE, ASB4, ASGR2, ASH1L, ASRGL1, ATM, ATP2C1, BATF, BCKDHB, BRCA2, C19orf53, C6orf62, CACYBP,
CALR, CASP3, CBFA2T2, CD84, CDC14B, CDC25A, CDC42, CDK2, CETN3, CHRNE, CLTCL1, CNGB1, CNOT4, CNTNAP1, COPB2, CORO1A, CPNE1, CPNE3, CROCC, CRYBB1, CYB5B, CYB5R2, CYP2C9, DCAF6, DDX19A,
DDX3X, DEGS1, DHRS2, DLK2, DNAJB1, DNAJB5, DNAJC4, DNAJC9, DPY19L2P2, DSG2, DUSP4, EFCAB14, EML3, ERBB2, GABRQ, GLOD4, GMDS, GPR161, GRAMD1C, GTF2A2, GUCY1A1, HADHA, HGF, ICA1, IGHM,
IGSF3, ILRUN, INTS3, KDSR, KIFBP, KYAT3, LYRM1, MACF1, MAPK9, MAPKAPK2, ME2, MSH6, MTF2, MTFR1, MYL9, NIBAN1, NIPSNAP1, NT5DC2, NUS1P3, OPLAH, OXCT1, PAK4, PAK6, PGRMC1, PIK3R3,
PLXND1, PTGER4, PTK2, QTMAN, RAB27A, RAI14, RBM15B, RECK, RFX5, RRP8, SEC61A2, SMNDC1, SMYD3, SNCA, SNTB2, SRC, STAT5B, TEDC2, TGFBR2, TIMM17B, TMEM259, YJU2, YRDC, ZC2HC1C, ZMYM2,
ZNF586
